Organism: Homo sapiens
Source: Enrichr library LINCS L1000 Chem Pert
Set type: genes differentially expressed after treatment with a drug or compound
Resource: https://clue.io/

Up-regulated or higher (46):
- AMT (aminomethyltransferase)
- SMC1A (structural maintenance of chromosomes 1A)
- CORO1A (coronin 1A)
- ADAMTS2 (ADAM metallopeptidase with thrombospondin type 1 motif 2)
- NOTCH1 (notch receptor 1)
- C6orf47 (chromosome 6 open reading frame 47)
- VAV3 (vav guanine nucleotide exchange factor 3)
- BBS4 (Bardet-Biedl syndrome 4)
- FAIM (Fas apoptotic inhibitory molecule)
- AMZ2 (archaelysin family metallopeptidase 2)
- AK2 (adenylate kinase 2)
- APOE (apolipoprotein E)
- C6orf62 (chromosome 6 open reading frame 62)
- CDV3 (CDV3 homolog)
- ALDOA (aldolase, fructose-bisphosphate A)
- ARHGAP28 (Rho GTPase activating protein 28)
- CASKIN2 (CASK interacting protein 2)
- GNAQ (G protein subunit alpha q)
- NAXD (NAD(P)HX dehydratase)
- COL1A1 (collagen type I alpha 1 chain)
- ADRB3 (adrenoceptor beta 3)
- CHRNG (cholinergic receptor nicotinic gamma subunit)
- CAPN10 (calpain 10)
- ALDH9A1 (aldehyde dehydrogenase 9 family member A1)
- CLEC1B (C-type lectin domain family 1 member B)
- C5 (complement C5)
- DRD1 (dopamine receptor D1)
- HADHA (hydroxyacyl-CoA dehydrogenase trifunctional multienzyme complex subunit alpha)
- ARHGEF15 (Rho guanine nucleotide exchange factor 15)
- PTK2B (protein tyrosine kinase 2 beta)
- NR0B1 (nuclear receptor subfamily 0 group B member 1)
- RASGRF1 (Ras protein specific guanine nucleotide releasing factor 1)
- DPT (dermatopontin)
- DSG2 (desmoglein 2)
- CASP6 (caspase 6)
- EPOR (erythropoietin receptor)
- NOLC1 (nucleolar and coiled-body phosphoprotein 1)
- CLCN7 (Cl-/H+ antiporter 7)
- ASIC2 (acid sensing ion channel subunit 2)
- GBE1 (1,4-alpha-glucan branching enzyme 1)
- ABL1 (ABL proto-oncogene 1, non-receptor tyrosine kinase)
- MNAT1 (MNAT1 component of CDK activating kinase)
- ADAMTS13 (ADAM metallopeptidase with thrombospondin type 1 motif 13)
- CACYBP (calcyclin binding protein)
- ACTN2 (actinin alpha 2)
- EID1 (EP300 interacting inhibitor of differentiation 1)

Down-regulated or lower (19):
- ZNF821 (zinc finger protein 821)
- PPP1R7 (protein phosphatase 1 regulatory subunit 7)
- DDR1 (discoidin domain receptor tyrosine kinase 1)
- OAZ2 (ornithine decarboxylase antizyme 2)
- ID4 (inhibitor of DNA binding 4)
- ADRB2 (adrenoceptor beta 2)
- ID3 (inhibitor of DNA binding 3)
- HTR3A (5-hydroxytryptamine receptor 3A)
- ST8SIA3 (ST8 alpha-N-acetyl-neuraminide alpha-2,8-sialyltransferase 3)
- CSGALNACT2 (chondroitin sulfate N-acetylgalactosaminyltransferase 2)
- FOXM1 (forkhead box M1)
- KCND3 (potassium voltage-gated channel subfamily D member 3)
- COL2A1 (collagen type II alpha 1 chain)
- MAP3K3 (mitogen-activated protein kinase kinase kinase 3)
- ZNF83 (zinc finger protein 83)
- AGXT (alanine--glyoxylate aminotransferase)
- CPOX (coproporphyrinogen oxidase)
- PPFIBP2 (PPFIB scaffold protein 2)
- TRAM2 (translocation associated membrane protein 2)

Gene set: CPC003 PC3 6H-penfluridol-10.0
